Organism: Homo sapiens
Source: Enrichr library L1000 Kinase and GPCR Perturbations
Set type: genes differentially expressed after knockdown, knockout, mutation or overexpression of the named gene
Resource: https://clue.io/

Up-regulated or higher (300):
GABRB1, MFSD6, CRYBA4, RAD50, KRT32, SPIDR, ACSL6, ROCK1, KLRG1, CHKB, PCDHA5, AP3S1, PRO2012, SLC6A11, MGC2752, SPR, LOC441204, CPN1, WIPI1, CDADC1, OR2B2, NPEPL1, CSHL1, TRMT9B, ZNF688,
BPESC1, TMEM238L, STC1, NR1H4, TSR3, CYRIB, TBX2, OBSL1, ZNF287, PTGER3, H4C1, RPL8, C3orf36, PLEKHM1, GON4L, DOC2A, SP2, TRMT44, CERK, TMEM151B, TMOD2, THYN1, CCPG1, ELOA2, GJA4,
FRYL, RIMS2, GNGT1, CDH8, PCDHA2, CCDC181, PDGFRL, MADCAM1, ADORA1, BCL2, PPIAL4A, STARD8, MARS1, PDCD6, CSH1, GC, OSBPL7, ZNF467, TRO, ADCY9, LCOR, SH3GLB1, TRANK1, CBLN1, KRTAP9-9,
SMAD5-AS1, GCGR, WDTC1, VPS33A, PLPPR4, CACNG3, FRS2, SEC24B, TP63, OGFOD3, ADCY10, RBP3, DRICH1, BTG4, KIR2DL4, ZC3H7B, CSH2, LRRK1, BTBD8, SLC66A3, AGRP, MTMR3, RPL10L, ASIP, LIN37,
ETAA1, DBT, GALR1, SERTAD2, CLDN5, PROZ, TSHZ2, FAM204A, TARS2, PSG7, LOC100287483, FAABTP, PSG11, LOC100272216, MMP27, FXR1, ATP10A, DBF4B, HEATR6, PXMP2, ESM1, PLCB3, GNL3LP1, CCND2, MNAT1,
L3MBTL1, TBC1D8B, SCARF1, ENGASE, SMIM8, FAM106A, RGS3, POM121, TIMM44, PLOD3, GTPBP2, GADD45A, RAP2B, GADD45GIP1, ZHX3, TEC, CHRNE, ZNF280D, ZPR1P1, ACKR5, FLT1, BPNT1, GPX5, ULBP1, RPL7,
OR7E47P, DHPS, MAP3K10, ADGRL4, ASMTL-AS1, PNRC1, KAZN, ATG12, DKFZP434C153, PDC, JCAD, GFM1, MYF5, APOLD1, MTCL2, ZIC4, GOLGB1, ISYNA1, CRLF2, PARP11, KCNK10, HIF3A, CSF3R, C22orf46P, FLJ11292,
SGSM2, VEZT, DNAJC17, NBR2, POLG, ULK1, SAMD14, B4GALT2, GPER1, ZNF770, WDR45, SAYSD1, OR7C2, CA5A, NALF2, TRPV5, TTBK2, GPR45, LINC01587, ZNF277, KIR2DL2, ZNF493, ADM2, WNT3, RNF17,
MYRIP, ZXDB, FAM174B, CARF, MTHFD2L, ACKR4, HYI, IQSEC3, ETFDH, ZNF480, RIPK1, VASH1, SSH3, PACS1, MEG3, RARA, FAM13C, VPS41, TAS2R9, NMT1, CYP4F11, IKZF4, PDE6B, TBX6, IREB2,
SYN2, DOP1A, ZNF500, GRK4, NCLN, BFAR, RPS3A, SLC25A30, SEMA3F, ATP8B3, EPHA5, SIKE1, ADRA1D, PAX1, JHY, DDIT3, ADGRL1, TMEM8B, CEACAM4, CCNT1, IZUMO4, MED22, BIN3-IT1, IQSEC2, SYF2,
METTL22, CFAP70, ECSIT, SYT17, SLC38A10, ENTREP2, CDIP1, LMAN2, GP6, SOX18, CCNE2, METTL1, SLC17A2, MTOR, ARMC9, IL1R1, ABCC6, LTBP4, MTAP, ZNF696, ZNF224, DCC, DCTPP1, COQ8A, OBI1,
HOXA5, TAL1, ZNF221, EXOSC1, DOCK6, ITIH3, PTPRJ, RPS6KA2, SFXN3, ADRA1A, MRTFA, TMA16, TEX15, FOXF1, HDAC11, HAP1, TOB2, TAT, KRT24, UPB1, CPD, RFX3, BICRAL, NPHP1, PRPF6

Down-regulated or lower (300):
ABCG2, ACTR5, ADAM19, ADAM2, ADPRM, AFF1, AGMAT, AKAP5, AKAP8, AKIRIN2-AS1, ALOX15, ANAPC13, ANKRD36BP2, ANP32A, AOC4P, AOPEP, APEX2, API5, ARFIP2, ARMC6, ARNT, ASAP1-IT1, ASTE1, ATAD3A, ATP6V0A4,
ATXN7L1, BACH2, BARX2, BCO1, BNIP1, BRAP, BUB1, C14orf93, CACNA1B, CACNA1D, CALM1, CAMSAP1, CATSPERZ, CBLB, CBR1, CCDC70, CCDC82, CCDC85B, CCL17, CCL24, CD24, CD28, CD70, CDC25A, CDHR2,
CDKN2B, CFAP20, CHD7, CLCN5, CLCNKB, CLTC, CMC2, CNPY2, CNTN5, CNTN6, COA1, COX4I1, COX6A1, COX6B1, CPVL, CRY2, CRYBA1, CSK, CSTF2, CTAG2, CTSL, CYLC1, CYLD, CYP24A1, DBH,
DCBLD2, DCK, DELEC1, DHX34, DMP1, DNMT1, DUS2, EBP, EEF1AKMT2, EIF2B3, ENOPH1, ERAL1, ERBB3, EXOC6B, EXOG, FABP2, FAF1, FAM162A, FANCC, FBRS, FBXO42, FER, FKBP15, FLNB, FOXD3,
FOXN2, FTSJ1, FZR1, GABRG3, GALK2, GAS2, GCM2, GCNT3, GFRA3, GLE1, GLMN, GNA11, GNAS, GP5, GPATCH8, GPR135, GRIN2D, GRTP1, GTF3C2, H2BC11, HAUS5, HEATR3, HMGB1, HMGB3, HS3ST3B1,
HSP90AA1, HTR7P1, IFNA5, IGHV5-78, IGLV6-57, IL4, INPP5E, IPO7, ITGB1, JPH2, KARS1, KCNC2, KIF1C, KNL1, KPTN, KRT36, LBX1, LDHAL6B, LHX5, LINC00588, LMO7, LOC254896, LOC646934, LRRC20, LRRC40,
LRRFIP2, LTBP2, MAP2K1, MAPKAPK2, MCTS1, MDM4, MED31, MEN1, MGC4859, MIA, MIA2, MIEF1, MIS18A, MLEC, MLL4, MRPS12, MRPS28, MRPS7, MTA2, MUSK, MYEF2, NAA16, NAALADL1, NABP1, NAGLU,
NCAM1, NCAPH, NDST1, NDUFA3, NDUFA9, NDUFS6, NPAS1, NPY2R, NRDE2, NTRK1, NUDCD3, NUP160, OGFOD2, ORMDL2, OSGEPL1, OXA1L, PAQR5, PCDHB17P, PCNX1, PDE11A, PICALM, PIGC, PKN1, POGK, POLQ,
POP1, PPOX, PPP4R3B, PRDX6, PRR16, PSD4, PSME4, PTPN18, PTTG2, RAB33A, RAB40AL, RAC3, RAD54B, RAF1, RARS2, RASSF7, RBM22, RBMXL2, RCAN3, RECQL5, RFPL3S, RIPOR1, RMND5A, RMND5B, RNF14,
RPL22, RPLP1, RPS13, RPS25, RRAGC, RRM1, RRM2, RRP7A, RTL8C, SCAND2P, SCEL, SEMA4G, SF3B3, SFMBT1, SGCD, SIRPB1, SKIC8, SLC13A2, SLC18A1, SLC35B1, SLC35F5, SLC4A7, SMAD4, SMYD5, SPHK2,
SPICE1, SRRT, SS18L2, STAMBPL1, STK11, STX3, TACC1, TAPT1, TBC1D22B, TECR, TEX12, THNSL1, THOC1, TIMM10, TLR6, TMEM109, TMEM126B, TMEM147, TMEM80, TMEM9B, TNPO1, TOLLIP, TRAPPC12, TRAT1, TRIM33,
TRIM48, TRIM9, TSR2, UBE2E3, UBE2M, UBQLN3, URGCP, UXT, WASHC4, WDCP, XYLB, ZBTB32, ZBTB33, ZDHHC6, ZFP37, ZNF132, ZNF174, ZNF197, ZNF3, ZNF507, ZNF614, ZNF692, ZNF780B, ZNF80, ZNF821

Gene set: MAPK12 knockdown 96h A549
